# ZNF2 NPC Knockdown GSE54112

Organism: Homo sapiens
Source: Enrichr library RNA-Seq Disease Gene and Drug Signatures from GEO
Set type: genes differentially expressed between conditions of a GEO RNA-seq study
Resource: http://www.ncbi.nlm.nih.gov/geo/

Up-regulated or higher (497):
TRA2B, RAP1B, RCC2, KIF1A, MAP7D1, UQCRC1, CSNK1G2, TUBB4B, SRSF7, ZFHX4, DPYSL5, RAF1, TFAP2A, HMGB1, ACAP3, KIAA0930, DHCR24, GNG4, ASPM, TCF3, SZRD1, DTX4, RALY, ODF2, SSRP1,
CKB, ATF4, NOP56, GAP43, BSG, KMT2D, HMGB2, NLGN2, SREBF2, CPSF1, MYO9B, HDAC2, HYOU1, KIRREL2, TIMELESS, IPO5, PRKD3, HNRNPU, ILF2, U2AF2, ENO1, GPC3, RPL13A, SAFB, PCNA,
AFDN, PRPF8, FADS2, IQCN, LSS, MAPK8IP3, RPS6, FAM168B, PTPN13, RPL18A, COL2A1, LASP1, RPL13, RPS19, MAP1A, UBB, MCM5, FSCN1, PARP1, PTBP1, DHX15, MORF4L2, NOTCH1, ELAVL3, GLI3,
EZH2, RBM15B, SRGAP2, PTGES3, PDZD4, HNRNPR, ZNF503, SLC7A5, ISYNA1, VCP, GREB1, ATP6V0C, CCNB2, RPL7A, MT-CO3, WLS, FOXP4, HS6ST1, CTB-50L17, NUCLEOLIN, MIDN, RERE, MDK, TOP2A, NFE2L1,
SRRT, SIPA1L2, HMGA1, BUB1, STIP1, CENPF, ENO2, EXTL3, BIRC5, FASN, RPL10, SLC38A1, NPM1, MCM4, CCAR2, NEFM, BTF3, MDC1, FBLN1, BSN, RPL18, FDFT1, HSPB1, TMPO, RTN3,
MYBPC1, KIF2C, RHOB, DHX9, HNRNPUL1, MAZ, SF1, RAI14, CYTH2, HNRNPA0, LTBP4, UBA1, BRD2, TACC3, RP11-572P18, FKBP4, RBM4, SYNE2, TUBB3, TTYH3, GNG3, BSCL2, H1-0, CDC20, CALM3,
CCT3, HSPA1A, NCAPD2, HSPA8, TPI1, CNTFR, RPL8, HSP90B1, BUB1B, SFPQ, UBE2C, APLP1, KIF4A, KIF11, ATXN2L, PPP2R1A, SLC25A6, HMGCS1, NUMA1, RP11-673C5, CNOT12, GIT1, KIFC1, APC2, CORO1C,
SF3A1, SLC2A1, MCM7, KDM6B, RP11-231C14, CFL1, REPIN1, KHSRP, EIF4A1, CNOT1, RPS15, KDM5B, EPHA3, ARF1, KIF5A, HSP90AB1, PHC2, PNN, UCHL1, P4HB, SRSF1, HNRNPA2B1, ATP5F1B, JARID2, CBX2,
H2AZ2, XRCC6, SAE1, ZIC3, NNAT, ARHGDIA, BASP1, LMNB2, COTL1, CLCN6, POLR2A, PTPRF, CALR, VGF, LMNB1, LDHB, PITPNM1, PGAM1, TCP1, SET, TPM3, MACROH2A1, SMC1A, HMGCR, CCNA2,
SSBP3, ACTB, SF3B2, SUPT6H, TUBA1A, DEK, GAPDH, NUP210, SMG1, CCT7, HERC2, ANXA2, XRCC5, CRABP1, SPAG5, LLGL1, FOXM1, NSD2, ANP32E, CCNB1, CCDC85C, TUBB, EIF4G1, JPT2, PLK1,
YKT6, PRRC2A, EIF5, CARHSP1, NT5DC2, EEF1D, MAST1, SPEN, GNAI2, PCBP4, CBX1, SYT13, RRM1, CELF3, SMARCD1, HNRNPA3, YBX1, CDON, PPP1R15A, YWHAG, PAICS, GNB1, OAZ1, JUP, EIF4H,
PLD3, AURKB, CKAP5, ZIC1, PRDX2, SRSF3, H2AZ1, BRD4, RRM2, NONO, DRAXIN, UBC, AP3D1, PKD1, KPNA2, RPSA, SLC3A2, RANGAP1, PRKACA, GATAD2A, ATP5F1A, HSPA5, HMGN2, RNPS1, FGFR1,
TET3, TNFRSF10B, BUB3, MARCKSL1, KPNB1, SNRNP70, MAP4, FANCI, SNRPB, PTTG1, PRMT1, EIF1, NOTCH3, RIMS4, NOP2, TMEM47, TFAP2B, TRIM28, JUN, DCTN1, OBSCN, CALM1, SON, WNK2, SYT2,
IGF2BP1, ANP32A, PLXNA1, NUSAP1, MAPK10, NPIPB5, DCC, HSPD1, NXF1, CIC, HSPA6, H3-3B, HNRNPD, RPS5, BOC, FUS, ATP1A3, TUBB2B, MCM6, EIF3B, HDAC5, ITM2C, PRRC2C, CCT2, RPS3,
SMARCA4, ODC1, CDK16, CXCR4, SMARCC1, SRSF2, SUPT5H, MEGF10, MYBL2, ZNF385A, CARM1, SUPT16H, BAG6, ZIC2, NDRG4, HNRNPK, KLC1, STMN1, PFN1, UNC5C, HNRNPM, VAT1, PRDX1, IGFBP2, CPNE1,
LRRN1, JAM3, NGFR, TMSB4X, BZW1, PCBP1, ZIC4, EEF1G, CELSR3, ALDOA, PPP1R10, CTNND2, RPL10A, HNRNPL, ANKRD11, ZNF3, SGTA, EFNB2, SMC4, PALM, MSH6, SNRNP200, USP11, KIF22, TPX2,
GOLGA2P7, TSPYL2, LBR, JPT1, NUCKS1, RPL3, RPLP0, PPIA, SF3B1, CDC37, EFS, DPYSL4, HNRNPH1, TLE3, EIF5A, NES, G3BP1, CENPV, GNB2, DDX39B, MCM3, XPO1, DNAJA1, UHRF1, ADD2,
PHGDH, COL6A1, NASP, RAD21, STK40, HDLBP, BAZ1B, MYH10, RABL6, PCBP2, ARL6IP1, EWSR1, CRMP1, MKI67, RPS3A, PKM, CCND1, ADGRV1, H2AX, HUWE1, PRC1, DLL1, KDM1A, CANX, CTNNB1,
HNRNPA1, AHCY, DNAJB1, UBR4, LDLR, PTMS, HSPA4L, GANAB, CHD7, KLF6, EIF3C, SRRM2, ILF3, TUBB2A, ADAMTS7, L1CAM, CHD4, DBN1, HMGA2, SF3B3, RAN, POLE, HDGF, HNRNPC, PGRMC1,
PRKDC, MCM2, DLGAP5, FRAS1, PTOV1, YWHAE, HSPH1, PRRC2B, CCT5, TUBA1B, DNMT1, PRPF19, MTRNR2L12, BAHD1, WSCD1, SETD5, DYNC1H1, PTN, RBMX, HSPA1B, SST, NEFL

Down-regulated or lower (496):
ABCA8, ABI2, ACO2, ACTG1, ACVR2B, ADAM9, ADCY2, ADGRL3, AEBP1, AFF2, AKAP11, AKAP12, AKAP6, AKAP9, ALDH5A1, ANK2, ANK3, ANOS1, AP000769, APC, APOE, ARHGAP5, ARHGEF12, ARHGEF4, ARNT2,
ASAH1, ASIC1, ASTN1, ATAT1, ATP1B2, ATP2A2, ATP5F1E, ATP8A1, ATP9A, ATRX, AUTS2, B2M, B3GAT1, BAZ2B, BCAN, BEX1, BEX3, BEX4, BHLHE22, BPTF, BRD10, C11orf87, C18orf32, C6orf62, CA12,
CADM1, CAMK2D, CAMK2N1, CCDC50, CCDC88A, CCND2, CCNI, CD200, CD24, CD99, CDH2, CDK5R1, CDK6, CDKN1A, CELF2, CELF4, CEP170, CHMP1B, CIRBP, CLASP2, CLTC, CLU, CNR1, CNTN2, COL1A1,
COL3A1, COL4A1, COL4A2, COMMD6, CPNE4, CSDE1, CXXC4, CYFIP1, CYP26B1, CYP51A1, DCLK1, DCT, DCTN4, DCX, DDAH1, DDX17, DDX5, DDX6, DENND5B, DLG5, DLK1, DPYSL2, DPYSL3, DSTN, EBF1,
EBF2, ECEL1, EDNRB, EEF1A1, EEF2, EGFR, EIF3F, EIF3L, EIF4A2, EIF4B, EIF4G2, ELAVL2, ELAVL4, ENC1, EPM2AIP1, ERRFI1, ESPN, FAM168A, FAM171B, FAM181B, FBLN5, FBXO11, FBXO32, FGFBP2, FGFBP3,
FIGN, FN1, FNBP1L, FSTL1, FTH1, FTL, FYTTD1, GAB1, GFAP, GFRA1, GLG1, GLIS3, GLUD1, GNAL, GNAQ, GNAS, GNB4, GNG12, GNG2, GOLM1, GPM6A, GPM6B, GPT2, GRIA2, GSK3B,
GSTA4, GTF2I, GTF2IP1, H3-3A, HEATR5A, HMGN1, HOPX, HOXB3, HOXB5, HOXB6, HOXB8, ID4, IFITM2, IFITM3, IGFBP4, IGFBP5, IGSF11, INA, IRF2BP2, IRX3, ITGB1, ITGB4, ITGB5, ITGB8, ITM2B,
ITPKB, ITPR2, JAM2, KALRN, KAT6B, KCNN3, KIAA1549, KIF5C, KLHDC8A, KLHL13, KMT5B, LAMP5, LBX1, LDLRAD3, LGALS3BP, LGR4, LIMCH1, LIN7A, LRATD2, LRCH3, LRIG1, LRRC8D, LRRN3, LRRTM2, LSAMP,
LTBP1, LTBP3, LUC7L3, MAGED1, MAGED4, MAGED4B, MAGI1, MAN1A2, MAP1B, MAP2, MAP4K4, MARCKS, MEIS1, MEIS2, MEST, METTL9, MIR9-1HG, MLC1, MLLT11, MRC2, MSI2, MT-ATP6, MT-ATP8, MT-CO1, MT-CO2,
MT-CYB, MT-ND1, MT-ND2, MT-ND3, MT-ND4L, MT-ND5, MT-ND6, MTRNR2L1, MTRNR2L11, MTRNR2L8, MTUS1, MYO1B, NBAS, NBEA, NCALD, NCAM1, NCKAP1, NCOA1, NCSTN, NDFIP1, NDNF, NEMF, NEO1, NFIA, NFIB,
NFIX, NKD1, NMNAT2, NOVA1, NPC2, NPTXR, NR2F1, NR2F2, NRBP2, NREP, NSG2, NSMF, NTN1, NTRK2, NUDT3, OGT, OLFM1, P2RX3, PABPC1, PAFAH1B1, PAK2, PAK3, PALLD, PARP2, PAX6,
PBRM1, PBX1, PBX3, PCDHGA10, PCDHGB7, PCMTD2, PDE10A, PDE3A, PDE4B, PEA15, PEG10, PEG3, PGAP1, PHLDA1, PHLPP1, PHYHIPL, PI15, PIK3R1, PJA2, PKIA, PLCB4, PLEC, PLP1, PLTP, PLXNA4,
PNISR, PODXL, PON2, PPM1A, PPM1K, PPM1L, PPP1CB, PPP4R3B, PREPL, PRKAR2B, PRUNE2, PSD3, PTBP2, PTEN, PTGDS, PTGFRN, PTPRA, PTPRD, PTPRZ1, QKI, RAB3C, RACK1, RASA4, RAVER2, RBFOX2,
RBM5, RCAN1, RCN2, RDX, RELN, RFX4, RGMA, RGMB, RHOBTB3, RIMKLB, RND3, RNF19A, RO60, ROBO1, ROBO2, ROBO3, RP11-382A20, RP11-777B9, RPL11, RPL15, RPL17, RPL21, RPL22, RPL23AP42, RPL24,
RPL26, RPL27A, RPL29, RPL30, RPL32, RPL34, RPL35, RPL35A, RPL36, RPL37, RPL37A, RPL38, RPL4, RPL5, RPL6, RPL7, RPL9, RPL9P8, RPLP1, RPLP2, RPS13, RPS14, RPS15A, RPS17, RPS2,
RPS20, RPS23, RPS24, RPS25, RPS26, RPS27, RPS29, RPS4X, RPS8, RTL1, RTN1, RUFY3, SALL1, SATB1, SCAMP1, SCARB2, SCD, SCG2, SCHIP1, SCN3A, SCRN1, SCRT2, SDC3, SDK1, SEC62,
SECISBP2L, SESN3, SETBP1, SEZ6L, SHISAL1, SINHCAF, SKA2, SKP1, SLC12A2, SLC15A2, SLC1A3, SLC6A1, SLC6A9, SLCO1C1, SLIT1, SLITRK2, SMAD9, SNCAIP, SORBS1, SORT1, SOX11, SOX4, SOX8, SPARC, SPARCL1,
SPIN1, SPOCK1, SPOCK2, SPON1, SRGAP3, SRRM4, SSPN, SSR1, SSTR2, ST18, ST8SIA1, ST8SIA4, STAT3, STMN2, SULF2, SV2C, SYT11, TBC1D5, TBCA, TCF12, TCF4, TENM1, TERF2IP, TESC, TFPI2,
TGFB2, THBS2, THSD7A, TIMP2, TM9SF3, TMED10, TMEM106B, TMEM131, TMEM94, TNKS, TNPO1, TOMM20, TOMM7, TOP2B, TPP1, TPT1, TRIB2, TSC22D1, TSPAN3, TTC3, TTYH1, TXNIP, UBE2H, UBE2QL1, UBE3A,
UQCRB, VAT1L, VCAN, VEZF1, VGLL4, VIM, WDFY3, WDR11, WSB1, XPR1, ZBTB20, ZEB1, ZFAND5, ZKSCAN1, ZMYND11, ZNF185, ZNF33A, ZNF462, ZNF516, ZNF711, ZNF84

Study: GSE54112
